Set: CPC014 MCF7 6H-BRD-U73238814-10.0
Species: Homo sapiens
Database: Enrichr library LINCS L1000 Chem Pert
Set type: genes differentially expressed after treatment with a drug or compound
Resource: https://clue.io/

Up-regulated or higher (21):
- CD81 (CD81 molecule)
- ATXN10 (ataxin 10)
- RNF34 (ring finger protein 34)
- BNC2 (basonuclin zinc finger protein 2)
- ADA (adenosine deaminase)
- ALDOB (aldolase, fructose-bisphosphate B)
- ACTL7A (actin like 7A)
- B9D2 (B9 domain containing 2)
- CASKIN2 (CASK interacting protein 2)
- IFNA2 (interferon alpha 2)
- CAPN10 (calpain 10)
- ABI2 (abl interactor 2)
- PTK2B (protein tyrosine kinase 2 beta)
- LHX1 (LIM homeobox 1)
- ZWILCH (zwilch kinetochore protein)
- EP300 (EP300 lysine acetyltransferase)
- CLN3 (CLN3 lysosomal/endosomal transmembrane protein, battenin)
- AGRN (agrin)
- INVS (inversin)
- ANKRD12 (ankyrin repeat domain 12)
- MBNL2 (muscleblind like splicing regulator 2)

Down-regulated or lower (8):
CTNNA1 DENND3 MTCL1 CHRNG TBC1D13 ADAMTS7 IARS2 BTBD7
